Organism: Homo sapiens
Source: Harmonizome dataset Tahoe Therapeutics Tahoe 100M Perturbation Atlas
Set type: drug perturbation
Association: gene-drug perturbation associations by differential expression of gene following drug perturbation
Measurement: gene expression by RNA-seq

Increased expression (100):
- PDE10A (phosphodiesterase 10A)
- VGF (VGF nerve growth factor inducible)
- HSP90AB1 (heat shock protein 90 alpha family class B member 1)
- SMOC1 (SPARC related modular calcium binding 1)
- TENM1 (teneurin transmembrane protein 1)
- HNRNPA2B1 (heterogeneous nuclear ribonucleoprotein A2/B1)
- FAT1 (FAT atypical cadherin 1)
- MYH9 (myosin heavy chain 9)
- SLC7A2 (solute carrier family 7 member 2)
- PEG10 (paternally expressed 10)
- CENPF (centromere protein F)
- ZNF292 (zinc finger protein 292)
- PRKDC (protein kinase, DNA-activated, catalytic subunit)
- SNAP25 (synaptosome associated protein 25)
- TOP2A (DNA topoisomerase II alpha)
- HUWE1 (HECT, UBA and WWE domain containing E3 ubiquitin protein ligase 1)
- SPTBN1 (spectrin beta, non-erythrocytic 1)
- NAMPT (nicotinamide phosphoribosyltransferase)
- HNRNPU (heterogeneous nuclear ribonucleoprotein U)
- XPO1 (exportin 1)
- HSP90AA1 (heat shock protein 90 alpha family class A member 1)
- SASH1 (SAM and SH3 domain containing 1)
- PABPC1 (poly(A) binding protein cytoplasmic 1)
- MATR3 (matrin 3)
- PCSK1 (proprotein convertase subtilisin/kexin type 1)
- GRAMD4 (GRAM domain containing 4)
- PDE4B (phosphodiesterase 4B)
- RTN4 (reticulon 4)
- LOC112694756 (uncharaterized LOC112694756)
- PCBP2 (poly(rC) binding protein 2)
- CADM1 (cell adhesion molecule 1)
- HNRNPA1 (heterogeneous nuclear ribonucleoprotein A1)
- PCM1 (pericentriolar material 1)
- CTNNA1 (catenin alpha 1)
- PGK1 (phosphoglycerate kinase 1)
- ELL2 (elongation factor for RNA polymerase II 2)
- RIT2 (Ras like without CAAX 2)
- REV3L (REV3 like, DNA directed polymerase zeta catalytic subunit)
- ARHGAP26 (Rho GTPase activating protein 26)
- ENO1 (enolase 1)
- CHD7 (chromodomain helicase DNA binding protein 7)
- AOPEP (aminopeptidase O (putative))
- SINHCAF (SIN3-HDAC complex associated factor)
- PLOD2 (procollagen-lysine,2-oxoglutarate 5-dioxygenase 2)
- NUMA1 (nuclear mitotic apparatus protein 1)
- DYRK1A (dual specificity tyrosine phosphorylation regulated kinase 1A)
- IGF1R (insulin like growth factor 1 receptor)
- RPL7 (ribosomal protein L7)
- MKI67 (marker of proliferation Ki-67)
- PCCA (propionyl-CoA carboxylase subunit alpha)
- GPCPD1 (glycerophosphocholine phosphodiesterase 1)
- MACF1 (microtubule actin crosslinking factor 1)
- PRPF8 (pre-mRNA processing factor 8)
- BHLHE40 (basic helix-loop-helix family member e40)
- MTMR7 (myotubularin related protein 7)
- CKAP5 (cytoskeleton associated protein 5)
- PITPNM2 (phosphatidylinositol transfer protein membrane associated 2)
- PDE4D (phosphodiesterase 4D)
- EEF2 (eukaryotic translation elongation factor 2)
- ARGLU1 (arginine and glutamate rich 1)
- PPME1 (protein phosphatase methylesterase 1)
- NLGN1 (neuroligin 1)
- KDM3A (lysine demethylase 3A)
- ROBO1 (roundabout guidance receptor 1)
- TPM3 (tropomyosin 3)
- DST (dystonin)
- LMNB1 (lamin B1)
- IRS2 (insulin receptor substrate 2)
- STMN1 (stathmin 1)
- PSD3 (pleckstrin and Sec7 domain containing 3)
- DIP2C (DIP2 acetate--CoA ligase C (putative))
- EGLN1 (egl-9 family hypoxia inducible factor 1)
- SPIDR (scaffold protein involved in DNA repair)
- GAPDH (glyceraldehyde-3-phosphate dehydrogenase)
- TXNRD1 (thioredoxin reductase 1)
- CA8 (carbonic anhydrase 8 (inactive))
- LIFR (LIF receptor subunit alpha)
- YY1AP1 (YY1 associated protein 1)
- HNRNPD (heterogeneous nuclear ribonucleoprotein D)
- MIS18BP1 (MIS18 binding protein 1)
- ECT2 (epithelial cell transforming 2)
- SFPQ (splicing factor proline and glutamine rich)
- ADAR (adenosine deaminase RNA specific)
- NCKAP1 (NCK associated protein 1)
- DYNC1H1 (dynein cytoplasmic 1 heavy chain 1)
- YWHAZ (tyrosine 3-monooxygenase/tryptophan 5-monooxygenase activation protein zeta)
- FCHSD2 (FCH and double SH3 domains 2)
- PIAS2 (protein inhibitor of activated STAT 2)
- LCORL (ligand dependent nuclear receptor corepressor like)
- NBAS (NBAS subunit of NRZ tethering complex)
- TCF7L2 (transcription factor 7 like 2)
- MBNL2 (muscleblind like splicing regulator 2)
- SPAG5 (sperm associated antigen 5)
- INCENP (inner centromere protein)
- CABIN1 (calcineurin binding protein 1)
- RAD21 (RAD21 cohesin complex component)
- NCAM1 (neural cell adhesion molecule 1)
- DPYSL3 (dihydropyrimidinase like 3)
- MYH10 (myosin heavy chain 10)
- MPRIP (myosin phosphatase Rho interacting protein)

Decreased expression (100):
- GPC6 (glypican 6)
- SNTG1 (syntrophin gamma 1)
- NRG1 (neuregulin 1)
- GPC5 (glypican 5)
- KCNB2 (potassium voltage-gated channel subfamily B member 2)
- RIMS2 (regulating synaptic membrane exocytosis 2)
- STC1 (stanniocalcin 1)
- KIF26B (kinesin family member 26B)
- MCTP1 (multiple C2 and transmembrane domain containing 1)
- RORA (RAR related orphan receptor A)
- ZBTB20 (zinc finger and BTB domain containing 20)
- ST18 (ST18 C2H2C-type zinc finger transcription factor)
- IGFBP2 (insulin like growth factor binding protein 2)
- DOCK5 (dedicator of cytokinesis 5)
- TSHZ2 (teashirt zinc finger homeobox 2)
- NKAIN2 (sodium/potassium transporting ATPase interacting 2)
- CACNA1A (calcium voltage-gated channel subunit alpha1 A)
- ADARB2 (adenosine deaminase RNA specific B2 (inactive))
- HSP90B1 (heat shock protein 90 beta family member 1)
- PTCHD4 (patched domain containing 4)
- NBEA (neurobeachin)
- COL22A1 (collagen type XXII alpha 1 chain)
- EGR1 (early growth response 1)
- GRIK1 (glutamate ionotropic receptor kainate type subunit 1)
- CDK13 (cyclin dependent kinase 13)
- CAMK1D (calcium/calmodulin dependent protein kinase ID)
- HM13 (histocompatibility minor 13)
- IGFBP5 (insulin like growth factor binding protein 5)
- STXBP5 (syntaxin binding protein 5)
- ACTG1 (actin gamma 1)
- SCG2 (secretogranin II)
- MCL1 (MCL1 apoptosis regulator, BCL2 family member)
- SGIP1 (SH3GL interacting endocytic adaptor 1)
- ESRRG (estrogen related receptor gamma)
- KCNMB3 (potassium calcium-activated channel subfamily M regulatory beta subunit 3)
- LINGO2 (leucine rich repeat and Ig domain containing 2)
- HOMER1 (homer scaffold protein 1)
- SMYD3 (SET and MYND domain containing 3)
- DENND4A (DENN domain containing 4A)
- GDAP1 (ganglioside induced differentiation associated protein 1)
- MAP1B (microtubule associated protein 1B)
- SDK1 (sidekick cell adhesion molecule 1)
- NELL1 (neural EGFL like 1)
- SLC7A11 (solute carrier family 7 member 11)
- TPT1 (tumor protein, translationally-controlled 1)
- MYT1L (myelin transcription factor 1 like)
- GNAS (GNAS complex locus)
- ASIC2 (acid sensing ion channel subunit 2)
- ZSWIM6 (zinc finger SWIM-type containing 6)
- ZSWIM5 (zinc finger SWIM-type containing 5)
- FOXC1 (forkhead box C1)
- SETX (senataxin)
- GMDS (GDP-mannose 4,6-dehydratase)
- CACNA2D1 (calcium voltage-gated channel auxiliary subunit alpha2delta 1)
- BACE2 (beta-secretase 2)
- WSB1 (WD repeat and SOCS box containing 1)
- P4HB (prolyl 4-hydroxylase subunit beta)
- LRFN2 (leucine rich repeat and fibronectin type III domain containing 2)
- CNKSR3 (CNKSR family member 3)
- ZDHHC14 (zDHHC palmitoyltransferase 14)
- GNL3L (G protein nucleolar 3 like)
- EPHA6 (EPH receptor A6)
- ONECUT2 (one cut homeobox 2)
- KCTD8 (potassium channel tetramerization domain containing 8)
- MYCBP2 (MYC binding protein 2)
- ZNF804A (zinc finger protein 804A)
- MT2A (metallothionein 2A)
- KLHL29 (kelch like family member 29)
- RPL37A (ribosomal protein L37a)
- TMEM165 (transmembrane protein 165)
- ATF6 (activating transcription factor 6)
- ZBTB7C (zinc finger and BTB domain containing 7C)
- SOX4 (SRY-box transcription factor 4)
- BCL2 (BCL2 apoptosis regulator)
- RABGEF1 (RAB guanine nucleotide exchange factor 1)
- SCFD1 (sec1 family domain containing 1)
- ZFHX3 (zinc finger homeobox 3)
- SIPA1L3 (signal induced proliferation associated 1 like 3)
- RPL37 (ribosomal protein L37)
- JUN (Jun proto-oncogene, AP-1 transcription factor subunit)
- NAV2 (neuron navigator 2)
- ADGRL2 (adhesion G protein-coupled receptor L2)
- PITPNC1 (phosphatidylinositol transfer protein cytoplasmic 1)
- SP100 (SP100 nuclear body protein)
- EIF4G3 (eukaryotic translation initiation factor 4 gamma 3)
- AGO2 (argonaute RISC catalytic component 2)
- KCNJ6 (potassium inwardly rectifying channel subfamily J member 6)
- INTS6 (integrator complex subunit 6)
- ROCK2 (Rho associated coiled-coil containing protein kinase 2)
- NDRG1 (N-myc downstream regulated 1)
- TBC1D22A (TBC1 domain family member 22A)
- S100A9 (S100 calcium binding protein A9)
- EGFR (epidermal growth factor receptor)
- ERRFI1 (ERBB receptor feedback inhibitor 1)
- CRK (CRK proto-oncogene, adaptor protein)
- BLZF1 (basic leucine zipper nuclear factor 1)
- SVIL (supervillin)
- RICTOR (RPTOR independent companion of MTOR complex 2)
- CHFR (checkpoint with forkhead and ring finger domains)
- IFI6 (interferon alpha inducible protein 6)

Gene list: Rutin (trihydrate)_SHP-77
Rutin (trihydrate) perturbation in SHP-77 cell line (Tahoe Therapeutics)
